Organism: Homo sapiens
Source: Harmonizome dataset Tahoe Therapeutics Tahoe 100M Perturbation Atlas
Set type: drug perturbation
Association: gene-drug perturbation associations by differential expression of gene following drug perturbation
Measurement: gene expression by RNA-seq

Increased expression (100):
PLOD2, NDRG1, CD44, FNDC3B, ASPH, VEGFA, SPOCK1, NKAIN3, EXT1, CDH13, TRIO, COL6A3, ITGA2, GBE1, HIVEP2, GOLGB1, RUNX1, CXCL8, MYH9, MYO10, DCBLD2, ZSWIM6, EEF1A1, ATXN1, HDAC9,
SOD2, ZBTB38, GLIS3, HSP90AB1, PTK2, ANO6, IL6ST, NAV1, ALCAM, EGFR, KCNMA1, IMMP2L, MACF1, WWTR1, NPM1, MAGI2, ARRDC3, HSP90AA1, BNIP3L, HSPA8, AHNAK, AGAP1, NAV2, LPP, PSD3,
FER, SMAD3, PTPRM, DST, ASAP1, SERPINE1, LAMC1, SDC2, FBXL7, PICALM, PPP1R15A, APP, MTSS1, MLF1, GFPT2, PRELID2, SPTBN1, ADAM12, NALF1, SQSTM1, FNIP1, LDHA, SHB, ZBTB20, FAT1,
SLC22A23, NFKB1, ERRFI1, FAM107B, EFNA5, ST3GAL1, VMP1, YWHAZ, NHS, SLC5A3, PPFIBP1, STAT1, EXOC4, SLC39A14, MSN, LHFPL2, CNTN5, TNFAIP3, SETBP1, SFTPA2, NR3C1, BRD2, RND3, UBE2E2, INTS6

Decreased expression (100):
- FN1 (fibronectin 1)
- COL1A1 (collagen type I alpha 1 chain)
- SPARC (secreted protein acidic and cysteine rich)
- TIMP3 (TIMP metallopeptidase inhibitor 3)
- VIM (vimentin)
- IGFBP3 (insulin like growth factor binding protein 3)
- HSPA5 (heat shock protein family A (Hsp70) member 5)
- COL1A2 (collagen type I alpha 2 chain)
- TMSB10 (thymosin beta 10)
- TPM4 (tropomyosin 4)
- ADAMTS6 (ADAM metallopeptidase with thrombospondin type 1 motif 6)
- LOX (lysyl oxidase)
- ATP13A3 (ATPase 13A3)
- LMAN1 (lectin, mannose binding 1)
- FTL (ferritin light chain)
- ITGA5 (integrin subunit alpha 5)
- CAVIN1 (caveolae associated protein 1)
- PTMA (prothymosin alpha)
- TMEM158 (transmembrane protein 158)
- RPL35A (ribosomal protein L35a)
- GARS1 (glycyl-tRNA synthetase 1)
- TFPI (tissue factor pathway inhibitor)
- RRBP1 (ribosome binding protein 1)
- WSB1 (WD repeat and SOCS box containing 1)
- EGR1 (early growth response 1)
- ICAM1 (intercellular adhesion molecule 1)
- DPYD (dihydropyrimidine dehydrogenase)
- TM4SF1 (transmembrane 4 L six family member 1)
- COPB2 (coat protein complex I subunit beta 2)
- CANX (calnexin)
- PABPC1 (poly(A) binding protein cytoplasmic 1)
- NPEPPS (aminopeptidase puromycin sensitive)
- ACTG1 (actin gamma 1)
- STC1 (stanniocalcin 1)
- RAB6A (RAB6A, member RAS oncogene family)
- SCD (stearoyl-CoA desaturase)
- F3 (coagulation factor III, tissue factor)
- WASF2 (WASP family member 2)
- SULF1 (sulfatase 1)
- SEPTIN7 (septin 7)
- HLA-B (major histocompatibility complex, class I, B)
- MARCKS (myristoylated alanine rich protein kinase C substrate)
- CALM1 (calmodulin 1)
- ERO1A (endoplasmic reticulum oxidoreductase 1 alpha)
- S100A6 (S100 calcium binding protein A6)
- USP3 (ubiquitin specific peptidase 3)
- KCTD9 (potassium channel tetramerization domain containing 9)
- EHD2 (EH domain containing 2)
- RTN4 (reticulon 4)
- PTP4A2 (protein tyrosine phosphatase 4A2)
- PFN1 (profilin 1)
- NFIX (nuclear factor I X)
- VDAC1 (voltage dependent anion channel 1)
- CALD1 (caldesmon 1)
- KPNB1 (karyopherin subunit beta 1)
- PRRC1 (proline rich coiled-coil 1)
- TFG (trafficking from ER to golgi regulator)
- HMGA1 (high mobility group AT-hook 1)
- SLC25A36 (solute carrier family 25 member 36)
- SRSF11 (serine and arginine rich splicing factor 11)
- POSTN (periostin)
- HYCC1 (hyccin PI4KA lipid kinase complex subunit 1)
- FKBP10 (FKBP prolyl isomerase 10)
- COL7A1 (collagen type VII alpha 1 chain)
- EIF1 (eukaryotic translation initiation factor 1)
- TSC22D2 (TSC22 domain family member 2)
- TMEM41B (transmembrane protein 41B)
- UQCRB (ubiquinol-cytochrome c reductase binding protein)
- TMEM263 (transmembrane protein 263)
- CYB5R3 (cytochrome b5 reductase 3)
- MRPS6 (mitochondrial ribosomal protein S6)
- QKI (QKI, KH domain containing RNA binding)
- IFITM3 (interferon induced transmembrane protein 3)
- HMGCS1 (3-hydroxy-3-methylglutaryl-CoA synthase 1)
- GNAS (GNAS complex locus)
- ARPC2 (actin related protein 2/3 complex subunit 2)
- PGK1 (phosphoglycerate kinase 1)
- FNBP4 (formin binding protein 4)
- FBN1 (fibrillin 1)
- DSTN (destrin, actin depolymerizing factor)
- SQLE (squalene epoxidase)
- LAMB3 (laminin subunit beta 3)
- BSG (basigin (Ok blood group))
- ACTN4 (actinin alpha 4)
- PXDN (peroxidasin)
- HP1BP3 (heterochromatin protein 1 binding protein 3)
- TRAM1 (translocation associated membrane protein 1)
- CCDC80 (coiled-coil domain containing 80)
- BIRC6 (baculoviral IAP repeat containing 6)
- LIMA1 (LIM domain and actin binding 1)
- IBTK (inhibitor of Bruton tyrosine kinase)
- SPAG9 (sperm associated antigen 9)
- VCAN (versican)
- CAPZA1 (capping actin protein of muscle Z-line subunit alpha 1)
- SH3BGRL3 (SH3 domain binding glutamate rich protein like 3)
- MAP3K2 (mitogen-activated protein kinase kinase kinase 2)
- GORASP2 (golgi reassembly stacking protein 2)
- FLNA (filamin A)
- ERGIC1 (endoplasmic reticulum-golgi intermediate compartment 1)
- CLINT1 (clathrin interactor 1)

Gene list: Irinotecan_HS-578T
Irinotecan perturbation in HS-578T cell line (Tahoe Therapeutics)
